Organism: Homo sapiens
Source: Harmonizome dataset Tahoe Therapeutics Tahoe 100M Perturbation Atlas
Set type: drug perturbation
Association: gene-drug perturbation associations by differential expression of gene following drug perturbation
Measurement: gene expression by RNA-seq

Increased expression (100):
- EGFR (epidermal growth factor receptor)
- SRRM2 (serine/arginine repetitive matrix 2)
- PDE4D (phosphodiesterase 4D)
- CYP24A1 (cytochrome P450 family 24 subfamily A member 1)
- FAM13A (family with sequence similarity 13 member A)
- SMAD3 (SMAD family member 3)
- GNPDA1 (glucosamine-6-phosphate deaminase 1)
- ASPH (aspartate beta-hydroxylase)
- GPRC5A (G protein-coupled receptor class C group 5 member A)
- PLEC (plectin)
- TMSB10 (thymosin beta 10)
- AGAP1 (ArfGAP with GTPase domain, ankyrin repeat and PH domain 1)
- PTPRM (protein tyrosine phosphatase receptor type M)
- PKM (pyruvate kinase M1/2)
- TMTC2 (transmembrane O-mannosyltransferase targeting cadherins 2)
- VOPP1 (VOPP1 WW domain binding protein)
- RNF213 (ring finger protein 213)
- ZNF638 (zinc finger protein 638)
- DOCK5 (dedicator of cytokinesis 5)
- CPE (carboxypeptidase E)
- LOC112694756 (uncharaterized LOC112694756)
- P4HB (prolyl 4-hydroxylase subunit beta)
- CES1 (carboxylesterase 1)
- GCLC (glutamate-cysteine ligase catalytic subunit)
- LIMCH1 (LIM and calponin homology domains 1)
- LRP1B (LDL receptor related protein 1B)
- RNF145 (ring finger protein 145)
- RPS3 (ribosomal protein S3)
- AFF1 (ALF transcription elongation factor 1)
- EGLN3 (egl-9 family hypoxia inducible factor 3)
- KRT18 (keratin 18)
- CEACAM5 (CEA cell adhesion molecule 5)
- TBC1D8 (TBC1 domain family member 8)
- B2M (beta-2-microglobulin)
- FNDC3B (fibronectin type III domain containing 3B)
- KRT7 (keratin 7)
- PTEN (phosphatase and tensin homolog)
- EIF1 (eukaryotic translation initiation factor 1)
- ZMYND8 (zinc finger MYND-type containing 8)
- RAD51B (RAD51 paralog B)
- IRS2 (insulin receptor substrate 2)
- PGK1 (phosphoglycerate kinase 1)
- TNRC6B (trinucleotide repeat containing adaptor 6B)
- TTC3 (tetratricopeptide repeat domain 3)
- ARHGAP32 (Rho GTPase activating protein 32)
- HSP90B1 (heat shock protein 90 beta family member 1)
- ANKRD11 (ankyrin repeat domain 11)
- SLC9D1 (solute carrier family 9 member D1)
- AKAP9 (A-kinase anchoring protein 9)
- PCBP2 (poly(rC) binding protein 2)
- ARHGEF12 (Rho guanine nucleotide exchange factor 12)
- HYOU1 (hypoxia up-regulated 1)
- CEACAM6 (CEA cell adhesion molecule 6)
- RALGAPA2 (Ral GTPase activating protein catalytic subunit alpha 2)
- HSPA8 (heat shock protein family A (Hsp70) member 8)
- SLCO4A1 (solute carrier organic anion transporter family member 4A1)
- RPS6 (ribosomal protein S6)
- PDIA6 (protein disulfide isomerase family A member 6)
- ENO1 (enolase 1)
- KRT8 (keratin 8)
- NFKBIA (NFKB inhibitor alpha)
- CST3 (cystatin C)
- CAV1 (caveolin 1)
- LGALS12 (galectin 12)
- OGA (O-GlcNAcase)
- PRRC2C (proline rich coiled-coil 2C)
- PER2 (period circadian regulator 2)
- MYH9 (myosin heavy chain 9)
- MYOF (myoferlin)
- PABPC1 (poly(A) binding protein cytoplasmic 1)
- FHIP1A (FHF complex subunit HOOK interacting protein 1A)
- MGAT5 (alpha-1,6-mannosylglycoprotein 6-beta-N-acetylglucosaminyltransferase)
- HNRNPA1 (heterogeneous nuclear ribonucleoprotein A1)
- GPC6 (glypican 6)
- TNRC6A (trinucleotide repeat containing adaptor 6A)
- HLA-A (major histocompatibility complex, class I, A)
- GRB10 (growth factor receptor bound protein 10)
- SETD5 (SET domain containing 5)
- RPL11 (ribosomal protein L11)
- NCOA3 (nuclear receptor coactivator 3)
- TPD52 (tumor protein D52)
- APP (amyloid beta precursor protein)
- TMEM165 (transmembrane protein 165)
- RPL37A (ribosomal protein L37a)
- LRBA (LPS responsive beige-like anchor protein)
- NAALADL2 (N-acetylated alpha-linked acidic dipeptidase like 2)
- KMT2D (lysine methyltransferase 2D)
- SLC7A11 (solute carrier family 7 member 11)
- AKAP13 (A-kinase anchoring protein 13)
- IGFBP5 (insulin like growth factor binding protein 5)
- MBNL2 (muscleblind like splicing regulator 2)
- PHF21A (PHD finger protein 21A)
- FOXP1 (forkhead box P1)
- IGF1R (insulin like growth factor 1 receptor)
- PRKCA (protein kinase C alpha)
- TNIP1 (TNFAIP3 interacting protein 1)
- TBC1D22A (TBC1 domain family member 22A)
- HLA-B (major histocompatibility complex, class I, B)
- RERE (arginine-glutamic acid dipeptide repeats)
- VEGFA (vascular endothelial growth factor A)

Decreased expression (100):
- TXNRD1 (thioredoxin reductase 1)
- ERO1A (endoplasmic reticulum oxidoreductase 1 alpha)
- PTGS2 (prostaglandin-endoperoxide synthase 2)
- NABP1 (nucleic acid binding protein 1)
- HSPA5 (heat shock protein family A (Hsp70) member 5)
- ELL2 (elongation factor for RNA polymerase II 2)
- CXCL8 (C-X-C motif chemokine ligand 8)
- SPAG9 (sperm associated antigen 9)
- OSMR (oncostatin M receptor)
- BLZF1 (basic leucine zipper nuclear factor 1)
- ERRFI1 (ERBB receptor feedback inhibitor 1)
- NAMPT (nicotinamide phosphoribosyltransferase)
- PHLDA1 (pleckstrin homology like domain family A member 1)
- SOD2 (superoxide dismutase 2)
- ITGB1 (integrin subunit beta 1)
- LAMC2 (laminin subunit gamma 2)
- CDCP1 (CUB domain containing protein 1)
- BMAL2 (basic helix-loop-helix ARNT like 2)
- NPC1 (NPC intracellular cholesterol transporter 1)
- TSC22D2 (TSC22 domain family member 2)
- RAB7A (RAB7A, member RAS oncogene family)
- TES (testin LIM domain protein)
- ETS1 (ETS proto-oncogene 1, transcription factor)
- DDX5 (DEAD-box helicase 5)
- IER3 (immediate early response 3)
- RTN4 (reticulon 4)
- SLTM (SAFB like transcription modulator)
- STC1 (stanniocalcin 1)
- SRGAP1 (SLIT-ROBO Rho GTPase activating protein 1)
- RAP1B (RAP1B, member of RAS oncogene family)
- KDM3A (lysine demethylase 3A)
- CD55 (CD55 molecule (Cromer blood group))
- MORF4L2 (mortality factor 4 like 2)
- LAMA4 (laminin subunit alpha 4)
- PNRC1 (proline rich nuclear receptor coactivator 1)
- ARL6IP1 (ARL6 interacting reticulophagy regulator 1)
- ARIH1 (ariadne RBR E3 ubiquitin protein ligase 1)
- RABGEF1 (RAB guanine nucleotide exchange factor 1)
- ARL5B (ARF like GTPase 5B)
- GM2A (ganglioside GM2 activator)
- ABL2 (ABL proto-oncogene 2, non-receptor tyrosine kinase)
- ECD (ecdysoneless cell cycle regulator)
- NGLY1 (N-glycanase 1)
- STAT1 (signal transducer and activator of transcription 1)
- GPATCH2L (G-patch domain containing 2 like)
- RASA2 (RAS p21 protein activator 2)
- GSK3B (glycogen synthase kinase 3 beta)
- FAM110C (family with sequence similarity 110 member C)
- ITGA2 (integrin subunit alpha 2)
- USP34 (ubiquitin specific peptidase 34)
- DTNA (dystrobrevin alpha)
- UBE2D3 (ubiquitin conjugating enzyme E2 D3)
- SIPA1L1 (signal induced proliferation associated 1 like 1)
- VCL (vinculin)
- NIPBL (NIPBL cohesin loading factor)
- RPS24 (ribosomal protein S24)
- GLS2 (glutaminase 2)
- FOSL1 (FOS like 1, AP-1 transcription factor subunit)
- KDM7A (lysine demethylase 7A)
- BRWD3 (bromodomain and WD repeat domain containing 3)
- MYL12A (myosin light chain 12A)
- SEPTIN10 (septin 10)
- CALM1 (calmodulin 1)
- SENP5 (SUMO specific peptidase 5)
- ATG7 (autophagy related 7)
- HOOK2 (hook microtubule tethering protein 2)
- ATP13A3 (ATPase 13A3)
- STRN3 (striatin 3)
- ABLIM1 (actin binding LIM protein 1)
- USP53 (ubiquitin specific peptidase 53)
- NSUN6 (NOP2/Sun RNA methyltransferase 6)
- TPTEP2-CSNK1E (TPTEP2-CSNK1E readthrough)
- PHLDB2 (pleckstrin homology like domain family B member 2)
- SYAP1 (synapse associated protein 1)
- ZFAND6 (zinc finger AN1-type containing 6)
- OXSR1 (oxidative stress responsive kinase 1)
- ZC3H11A (zinc finger CCCH-type containing 11A)
- FBXO11 (F-box protein 11)
- SAMD4A (sterile alpha motif domain containing 4A)
- ANKLE2 (ankyrin repeat and LEM domain containing 2)
- ZNF217 (zinc finger protein 217)
- VEZT (vezatin, adherens junctions transmembrane protein)
- COXFA4L3 (cytochrome c oxidase associated subunit FA4L3)
- CCNL1 (cyclin L1)
- ARF1 (ARF GTPase 1)
- SLC20A2 (solute carrier family 20 member 2)
- FGD6 (FYVE, RhoGEF and PH domain containing 6)
- NFE2L2 (NFE2 like bZIP transcription factor 2)
- NF1 (neurofibromin 1)
- BTG1 (BTG anti-proliferation factor 1)
- DAPP1 (dual adaptor of phosphotyrosine and 3-phosphoinositides 1)
- SP100 (SP100 nuclear body protein)
- TJP1 (tight junction protein 1)
- HMGA2 (high mobility group AT-hook 2)
- MYO1B (myosin IB)
- RYBP (RING1 and YY1 binding protein)
- JMJD1C (jumonji domain containing 1C)
- HBP1 (HMG-box transcription factor 1)
- FTH1 (ferritin heavy chain 1)
- SRP72 (signal recognition particle 72)

Gene set: Cabozantinib (S-malate)_NCI-H1573
Cabozantinib (S-malate) perturbation in NCI-H1573 cell line (Tahoe Therapeutics)
